Gene set: SARAF
Organism: Homo sapiens
Source: Harmonizome dataset CM4AI KOLF21J CRISPRi Gene Perturbation Atlas
Set type: gene perturbation
Association: gene-gene perturbation associations by differential expression of gene A following perturbation of gene B
Measurement: gene expression by RNA-seq

Increased expression (274):
S100A7, OR56A5, SLC10A5, OR6J1, IL4, PODN, NRSN1, TLR1, ZC2HC1B, CD34, PRR22, GOLGA7B, C2orf78, GHSR, MUC22, HBD, THPO, ULBP1, MMP20, BFSP2, CXCL11, GYS2, SLC45A2, TBX4, OR10AG1,
APOL6, LRRC70, CHRM1, CHRM4, FITM1, SLITRK1, PRG4, PAGE2B, TAS1R3, ANKRD2, FOXP3, MROH2A, NLRP9, NLRP1, LANCL3, PRR4, ANGPTL5, TMPRSS15, TMPRSS13, PGLYRP2, FAM25C, AGTR1, GFRA3, PRODH2, PCDHGB3,
FPR1, SPMAP1, ADTRP, SLC25A48, CCL5, WT1, SPAM1, BSND, SCN2B, SLFN11, MYBPHL, GOT1L1, DNAJC5G, SLC6A4, MS4A4E, GPR162, OR52H1, LOX, KCNJ9, PAX8, BSX, GNAT1, C1orf141, TDRD6, DTHD1,
SLC28A2, TRIM60, EDAR, CRX, BIRC3, ADGB, OTUD6A, SLC22A13, FOXD4, XCL1, TUBB1, SLC30A2, GYPB, PCDHA3, TNIP3, RFPL3, ATP8B4, CALHM5, SMIM45, SULT1E1, CD8B2, WNT16, C8orf90, PLD6, AGAP2,
NOTCH2NLB, LYZ, CFAP61, FGR, SAMD5, CER1, ELOA2, SERTM2, P2RX2, CTXND1, FAM135B, PRPH, CHRNA1, SAMD7, NT5C1B, HIGD2B, PCDHAC1, CASQ2, CASQ1, CXorf58, NPY2R, SLC17A3, ZNF835, OR56B2, SLC36A2,
TSPAN19, TYR, ADAP2, LINC02268, SMIM42, RGS8, CDH22, LRRC25, CAPSL, SPEGNB, EPCIP, NMBR, TPPP2, OR7D2, ZNF132, RSAD2, SPATA22, OR56A3, GP2, NIM1K, PAPOLB, ADRB3, LRRC43, ADGRA1, KCND3,
DMTN, ZNF474, CHRFAM7A, CPO, CLEC6A, TBPL2, FNDC9, PLCZ1, SPRR2F, PPP1R2B, STMN4, MCHR2, NPBWR1, CLEC4G, IRAG2, MAMLD1, COX7B2, DRD1, MS4A8, BPIFB2, ISL2, CPSF4L, MKRN3, C2CD4D, DNAH12,
KCNJ10, PRSS50, PIK3R6, DNAJB7, USP12, OR2A7, SCUBE2, B4GALT6, CBLC, ATP13A4, QSOX2, GP6, EPB41L3, F2RL2, MED30, PPP3CB, NPC2, FAM43B, CLDN34, H4C12, SLC2A9, TSLP, NCS1, CWC22, MYO15A,
NF2, UBR2, MARK4, PLGRKT, KDF1, PDAP1, ELOA, MLST8, NCOA6, RSPH4A, ERP44, CDK5RAP1, TSKS, S100Z, RNF121, CFAP299, USP42, ZNF771, TENT2, ZCCHC12, IBTK, IRX4, EPHA4, JPH2, PPM1M,
IGSF9, ARHGEF39, DHRS13, DPP6, EWSR1, DHX9, ACTRT3, ITPK1, EIF2B4, NDUFB9, CYB5R1, KRTDAP, KLHL2, FRMD5, DNM1L, GPR108, VPS4B, KLHL34, NOD1, AGFG2, GRIA4, DAXX, C11orf71, SLC26A8, BEX2,
DYNLT2, CR2, ADGRV1, POC5, CYSRT1, ST3GAL2, TRIM28, RRN3, SLC18A2, COX16, ABCC3, EXOSC3, ATG4C, NR1H3, PDZD8, NBPF12, HELZ, SNX21, GPER1, PKIA, PIN4, CLEC2D, SEC62, BCL2L11

Decreased expression (143):
- EME2 (essential meiotic structure-specific endonuclease subunit 2)
- FXYD2 (FXYD domain containing ion transport regulator 2)
- TMEM171 (transmembrane protein 171)
- PF4 (platelet factor 4)
- AOC3 (amine oxidase copper containing 3)
- RAI2 (retinoic acid induced 2)
- DUXB (double homeobox B)
- CALR3 (calreticulin 3)
- CD2AP (CD2 associated protein)
- ACP7 (acid phosphatase 7, tartrate resistant (putative))
- PTPN7 (protein tyrosine phosphatase non-receptor type 7)
- LYVE1 (lymphatic vessel endothelial hyaluronan receptor 1)
- HSD3B7 (hydroxy-delta-5-steroid dehydrogenase, 3 beta- and steroid delta-isomerase 7)
- TTLL9 (tubulin tyrosine ligase like 9)
- SACK1A (scaffolding CK1 anchoring protein A)
- TMEM184A (transmembrane protein 184A)
- FGF16 (fibroblast growth factor 16)
- APOA1 (apolipoprotein A1)
- POPDC2 (popeye domain cAMP effector 2)
- OXER1 (oxoeicosanoid receptor 1)
- C7orf57 (chromosome 7 open reading frame 57)
- PDZD9 (PDZ domain containing 9)
- MILR1 (mast cell immunoglobulin like receptor 1)
- MSX2 (msh homeobox 2)
- TBX22 (T-box transcription factor 22)
- TMPRSS11A (transmembrane serine protease 11A)
- COL20A1 (collagen type XX alpha 1 chain)
- CFAP74 (cilia and flagella associated protein 74)
- ARHGAP15 (Rho GTPase activating protein 15)
- SMPX (small muscle protein X-linked)
- CELF3 (CUGBP Elav-like family member 3)
- HTRA4 (HtrA serine peptidase 4)
- SLC35G5 (solute carrier family 35 member G5)
- BNC1 (basonuclin zinc finger protein 1)
- UGT1A8 (UDP glucuronosyltransferase family 1 member A8)
- P2RY13 (purinergic receptor P2Y13)
- FAM209A (family with sequence similarity 209 member A)
- SPATA9 (spermatogenesis associated 9)
- C17orf107 (chromosome 17 open reading frame 107)
- SUN3 (Sad1 and UNC84 domain containing 3)
- ANKRD13D (ankyrin repeat domain 13D)
- GLB1L3 (galactosidase beta 1 like 3)
- CFAP418 (cilia and flagella associated protein 418)
- TAF1D (TATA-box binding protein associated factor, RNA polymerase I subunit D)
- TMEM240 (transmembrane protein 240)
- UBE2S (ubiquitin conjugating enzyme E2 S)
- CCDC192 (coiled-coil domain containing 192)
- DTYMK (deoxythymidylate kinase)
- ANXA9 (annexin A9)
- SPMIP4 (sperm microtubule inner protein 4)
- PLAA (phospholipase A2 activating protein)
- ST3GAL5 (ST3 beta-galactoside alpha-2,3-sialyltransferase 5)
- RHEB (Ras homolog, mTORC1 binding)
- PNCK (pregnancy up-regulated nonubiquitous CaM kinase)
- NCALD (neurocalcin delta)
- FAM227A (family with sequence similarity 227 member A)
- FAM86B1 (family with sequence similarity 86 member B1 (gene/pseudogene))
- TMCC2 (transmembrane and coiled-coil domain family 2)
- AVL9 (AVL9 cell migration associated)
- IRF2BPL (interferon regulatory factor 2 binding protein like)
- BEST2 (bestrophin 2)
- PET117 (PET117 cytochrome c oxidase chaperone)
- SNX10 (sorting nexin 10)
- NECAP2 (NECAP endocytosis associated 2)
- SH2D7 (SH2 domain containing 7)
- CFAP70 (cilia and flagella associated protein 70)
- MEIS2 (Meis homeobox 2)
- CCDC170 (coiled-coil domain containing 170)
- CFAP46 (cilia and flagella associated protein 46)
- AP1M1 (adaptor related protein complex 1 subunit mu 1)
- PCMTD1 (protein-L-isoaspartate (D-aspartate) O-methyltransferase domain containing 1)
- KANSL2 (KAT8 regulatory NSL complex subunit 2)
- SLC35D2 (solute carrier family 35 member D2)
- HECTD2 (HECT domain E3 ubiquitin protein ligase 2)
- FGGY (FGGY carbohydrate kinase domain containing)
- PTGER3 (prostaglandin E receptor 3)
- TMEM179 (transmembrane protein 179)
- IFI35 (interferon induced protein 35)
- COL15A1 (collagen type XV alpha 1 chain)
- C6orf62 (chromosome 6 open reading frame 62)
- IGFL4 (IGF like family member 4)
- SPOCK1 (SPARC (osteonectin), cwcv and kazal like domains proteoglycan 1)
- NOMO2 (NODAL modulator 2)
- MICAL1 (microtubule associated monooxygenase, calponin and LIM domain containing 1)
- GOLIM4 (golgi integral membrane protein 4)
- MEGF11 (multiple EGF like domains 11)
- SLC35A5 (solute carrier family 35 member A5)
- PRKCD (protein kinase C delta)
- FAM131B (family with sequence similarity 131 member B)
- ATRAID (all-trans retinoic acid induced differentiation factor)
- RGS22 (regulator of G protein signaling 22)
- TAC1 (tachykinin precursor 1)
- RTL5 (retrotransposon Gag like 5)
- C19orf84 (chromosome 19 open reading frame 84)
- PEX3 (peroxisomal biogenesis factor 3)
- CENPN (centromere protein N)
- C1orf74 (chromosome 1 open reading frame 74)
- LITAF (lipopolysaccharide induced TNF factor)
- STPG1 (sperm tail PG-rich repeat containing 1)
- CUEDC2 (CUE domain containing 2)
- ARMC10 (armadillo repeat containing 10)
- VGLL3 (vestigial like family member 3)
- ZNF99 (zinc finger protein 99)
- RPS15A (ribosomal protein S15a)
- HSPA13 (heat shock protein family A (Hsp70) member 13)
- AP3M1 (adaptor related protein complex 3 subunit mu 1)
- DST (dystonin)
- CCT5 (chaperonin containing TCP1 subunit 5)
- STK38L (serine/threonine kinase 38 like)
- NAA38 (N-alpha-acetyltransferase 38, NatC auxiliary subunit)
- FOXO6 (forkhead box O6)
- BEND3 (BEN domain containing 3)
- TECR (trans-2,3-enoyl-CoA reductase)
- ANGPTL2 (angiopoietin like 2)
- FAM107B (family with sequence similarity 107 member B)
- TRAF3IP2 (TRAF3 interacting protein 2)
- ZNF852 (zinc finger protein 852)
- SARAF (store-operated calcium entry associated regulatory factor)
- SNRPN (small nuclear ribonucleoprotein polypeptide N)
- ROR2 (ROR family WNT receptor 2)
- IRS2 (insulin receptor substrate 2)
- GRM4 (glutamate metabotropic receptor 4)
- TATDN3 (TatD DNase domain containing 3)
- DNER (delta/notch like EGF repeat containing)
- IDH1 (isocitrate dehydrogenase (NADP(+)) 1)
- PRPF6 (pre-mRNA processing factor 6)
- AXL (AXL receptor tyrosine kinase)
- GON4L (gon-4 like)
- DEK (DEK proto-oncogene)
- GNPAT (glyceronephosphate O-acyltransferase)
- RNF40 (ring finger protein 40)
- TAF4B (TATA-box binding protein associated factor 4b)
- SMAGP (small cell adhesion glycoprotein)
- APMAP (adipocyte plasma membrane associated protein)
- GGA2 (golgi associated, gamma adaptin ear containing, ARF binding protein 2)
- SPAG4 (sperm associated antigen 4)
- PDHB (pyruvate dehydrogenase E1 subunit beta)
- EBF4 (EBF transcription factor 4)
- CDHR2 (cadherin related family member 2)
- TP53I11 (tumor protein p53 inducible protein 11)
- WWOX (WW domain containing oxidoreductase)
- TMEM38B (transmembrane protein 38B)
- EPHA8 (EPH receptor A8)
